Amlodipine-0.2 mg/kg in Corn Oil-Rat-Liver-5d
Rattus norvegicus, Enrichr library DrugMatrix

Set type: genes differentially expressed in rat or human cells and tissues after a compound
Resource: https://ntp.niehs.nih.gov/drugmatrix/

Up-regulated or higher (314):
Aadac, Aadat, Abcb11, Acaa2, Acadm, Acly, Acp3, Acta2, Acyp1, Adh1c, Adi1, Adra2b, Adss2, Auh, Akap4, Akr1a1, Akr7a3, Akt2, Alad, Alas1, Amfr, Ang, Aox1, Apcs, Apoa1,
Apoa2, Apoe, Arf4, Arg1, Tat, Atp5f1a, Atp5f1c, Atp5mc1, Atp6v1f, Avpr1a, Azgp1, Bcas2, Bkgd, Bsg, Btf3, C1qa, C1qb, C1qbp, C2, C3, C5h1orf210, Calm2, Calm3, Carhsp1, Cavin3,
Ccl22, Ccl6, Cdc42, Cdh1, Cdh17, Cdk1, Cdo1, Cela1, Cfi, Cfl1, Cib1, Cideb, Cisd1, Clpx, Clta, Cltc, Cmbl, Copb2, Cops9, Cox5a, Cp, Cpb2, Cpt1a, Cr1l, Creld2,
Crym, Cstb, Cth, Cyb5a, Cycs, Cyp2c11, Cyp2c22, Cyp3a18, Cyp3a23-3a1, Cyp4f6, Cyp51, Ddx27, Decr1, Dennd5a, Depp1, Dhrs1, Dnaja2, Ebpl, Emc3, Ephx1, Erp29, F10, Fabp1, Fabp7, Fam162a,
Farsb, Fbxo9, Fdft1, Fgb, Fh, Fkbp1a, Fmo1, Fuca1, Gc, Gcgr, Gch1, Gchfr, Gck, Gclc, Gdi2, Glul, Gnb1, Gnmt, Gnpnat1, Gprc5c, Grhpr, Gsr, Gsta2, Gstm1, Gsta3, Gstt3,
Hadh, Hhex, Hibadh, Higd2a, Hprt1, HSD3B, Hspe1, Icam1, Idi1, Igfbp3, Inpp5d, Insig2, Isca2, Isyna1, Kat2b, Kdelr1, Kdelr2, Khk, Klkb1, Kynu, Lamtor1, Lamtor2, Lamtor4, Lcat, Ldha,
Ldhal1, Lipc, LOC120101643, LOC685548, Lrp11, Lrpprc, Luc7l2, Lypla1, Lyve1, Mal2, Manf, Map2k5, Mapk6, Mat1a, Mbl1, Mcee, Mdh2, Mfsd2a, Mgmt, Mgst1, Mif, Mpc1, Mrpl17, Mrpl53, Mrps25,
Mrps30, Mrps35, Msmo1, Mvd, Myh9, Ndufa5, Ndufb8, Ndufs2, Ndufs7, Ninj1, Nipsnap1, Nipsnap3a, Nlrp6, Nme1, Nme2, Nr1h3, Nr1h4, Nr3c1, Nrep, Orm1, Otc, Park7, Parp16, Pccb, Pdlim1,
Pemt, Pex5, Pfkfb1, Pgam1, Plg, Pnrc2, Pc, Ppa1, Ppdpf, Ppif, Ppm1a, Ppp1ca, Ppp1r3c, Prdx1, Prelid1, Prkd3, Proc, Prph, Psma1, Psmb2, Psmb4, Psmb9, Psmd11, Psmd3, Psmd6,
Psme1, Psme2, Pts, Pxmp2, Qki, Rab38, Ran, Rarres2, Retsat, RGD1565157, Rheb, Rnase4, Rnls, Rpl23, Rpl29, Rpl32, Rpl35a, Rpl39, Rpl6, Rps10, Rps11, Rps17, Rps20, Rps3a, Rps5,
Rps7-ps20, Rps8, Rraga, RT1-Da, Sar1b, Sc5d, Scp2, Sdc2, Sdf2l1, Sec11a, Serpina10, Serpina3m, Slc16a1, Slc19a2, Slc22a1, Slc22a18, Slc22a7, Slc66a2, Smim14, Smpdl3a, Snrpb, Sod1, Sparc, Spp2, Srd5a2,
Srsf5, Stard10, Stbd1, Stmp1, Sub1, Sult1a1, SULT1C1, Sult1e1, Tars1, Tbca, Tgm2, Tm4sf4, Tmem135, Tmem150a, Tmem205, Tmem50a, Tob2, Tpt1, Trappc6a, Tsc22d1, Tsku, Tspan31, Ttc13, Tubb4b, Txn1,
Ugdh, UGT1A6, Ugt2b15, Unc50, Upb1, Uqcrc2, Uqcrh, Usf2, Vkorc1, Vmp1, Vps29, Vtn, Ywhah

Down-regulated or lower (286):
Slc26a8, Srsf11, Kmo, Nlgn2, Cd302, Plk2, Mrpl16, Pnpla2, Inhbe, Med1, Sds, Cd36, Cyp7a1, Ibsp, Acaa1b, C17h6orf62-ps1, Naxd, Ftcd, Pon1, Wdfy1, Tmem176a, Zeb1, Gadd45a, Rbm8a, Eef2,
Cpq, Cpn1, Glod5, Cnppd1, Atp5mc3, Ssna1, Babam2, Gjb1, Kcna2, Use1, Alcam, Dus1l, Fahd2a, Fth1, Plpp3, Pgk1, Hnrnpm, Rai14, Atf3, Tln2, Tacr1, Zfp260, Selenow, Dusp2, G6pc1,
Vdac2, Mrps23, Fbxw5, Hrg, Apoa5, Serpind1, Pcyt2, Comt, Rack1, Cnot8, Lamp2, Btg2, F5, Vps51, Ca3, Inmt, Tmem126a, Dcxr, Osgin1, Furin, Col18a1, Klf9, Tram1, Ahcy, Csad,
Haao, Rps15, Csrp1, Arap1, Ddc, Polg2, Zfp36l1, Echs1, Cebpa, Psmb7, Serpina3c, LOC679725, Phb2, Pah, Rpsa, Rbp1, Cyp2c6, Hsd17b6, Akr1d1, Mpp1, Ddx24, Pabir1, Selenbp1, Timm17a, Etf1,
Psmd2, S100a16, Fasn, Slc27a2, C9, Dgat2, Rps6, Chst10, Tmem14c, Camk1, Rpl10a, Phpt1, Hp, Rps19, Slc38a3, Pnp, Erlin1, Itih3, Acy1, Akr1c14, Enpp1, Ak3, Adipor2, Pmpca, Gamt,
Pxmp4, Cyp2e1, Acads, Capn15, Serpini2, Fads1, Trnt1, Sft2d2, LOC100125365, C4bpa, C4bpb, Tollip, Timm13, Kctd6, Vps25, Serpina3n, Srd5a1, Dpys, Psma5, Pfdn1, Nfe2l2, Iah1, Rab29, Acsl1, St3gal6,
Mrpl9, Fbxo7, Sars1, Abcc2, Lman1, Abcf1, Plac8, Slc25a10, Rrp7a, Alb, Selenop, Rnf130, Pgap6, Slc25a25, Ghdc, Ces1c, Dapk1, Mterf4, Hpn, Plaat3, Bckdhb, Hao2, Slco2b1, Alas2, Psme4,
Psmg1, Prodh2, Hmga2, Lrp1, Cyp2f4, Psmc2, Rnh1, Urod, Adtrp, Dnajc15, Yipf1, Clec4f, S100a9, Mrfap1, Hectd1, Sypl1, Hacl1, Ola1, Snx5, Hsd17b2, Gbe1, Bola1, P4hb, Eif2s1, Dstn,
Macrod1, Bri3, Mtarc1, Rpl10, Faap24, Abi1, Katnbl1, Asic3, Mrps5, Gusb, Stat3, Rnpep, Tmem256, Pgrmc1, Lias, Hspa5, Chchd3, Ephx2, Apoc1, Pklr, Sert1, Rab17, Itih4, Emc10, Rpp14,
Rpl12, Lrp6, Ddx6, Oaf, Fah, Shmt2, Gucy1b2, Actl6a, Adora3, Clu, Prlr, Hacd2, Sephs2, Mrpl28, Mpnd, Pck1, Sptbn1, Napa, Tmed7, Serping1, Asgr1, Nedd8, Pigr, Slc6a13, Pdk2,
Tbce, Lamp1, Cad, Hal, Plcg1, Cops4, Acadl, Dnajb9, Cul3, Jun, Nit1, Serpina11, Ehhadh, Ier2, Acox1, Tyrobp, Smad5, Tcp1, Ebp, Cox7b, C18h18orf32, Puf60, Prg2, Acsl4, Popdc2,
Jade1, Slc37a4, Sult2a1, G0s2, Macroh2a1, Canx, C1qc, Atp5mc2, Herpud1, Acadvl, Cpt2
